I-606061
Homo sapiens, Enrichr library LINCS L1000 Chem Pert Consensus Sigs

Set type: genes differentially expressed after treatment with a drug or compound
Resource: https://maayanlab.cloud/sigcom-lincs/#/Download

Up-regulated or higher (239):
MYLIP, CEMIP, CNPY3, ARMCX3, DDIT3, CCNL1, GPRC5A, CH25H, RBM39, ABHD4, VEGFA, NR4A3, ASNS, SALL1, KIN, TCN1, UBR4, CYP4B1, SLC30A1, DUSP6, JUNB, SLC38A2, TNFAIP6, GADD45B, INSIG1,
CEBPG, JMJD1C, FOSB, RHOB, TGFBI, DDIT4, CLU, AGR2, ZBTB11, MTHFD2, TNFAIP3, HSPA1A, JUN, SLC7A11, SELE, WBP2, GAB2, SLC19A2, MAFF, RABGGTB, NAA16, PSPC1, RGS2, DNAJA1, CCDC59,
PHLDA2, PPP1R15A, NDEL1, PSAT1, ISLR, ARC, MMP3, CXCL3, SLC1A5, NUP85, HSPA2, CXCL8, TSC22D3, SPRY2, CPA3, EIF2S2, KBTBD2, ZNF473, LTF, HSPA6, GADD45A, ZFP36, CXCL1, IRS2, GABPB1,
CCL2, RLF, SUCO, MYC, STC2, DDX10, FOS, TGIF1, SERPINH1, TMEM39A, BAG3, FBXL12, HGF, NAMPT, PHGDH, ZBTB10, TXNL4B, MS4A1, SQSTM1, SHMT2, NNMT, TENT5A, GDF15, RSL24D1, ATF3,
CRISPLD2, COL14A1, HSPH1, TSPYL2, PCK2, STAM, ATF4, TACSTD2, EIF2AK3, CEBPB, MMP1, NFIL3, MS4A3, CRYAB, BAZ2B, ODC1, NUP58, ADAMTS1, MSLN, TXNDC9, GALC, PELI2, EGR3, NEU1, DST,
NR4A2, CHAC1, TIPARP, CHORDC1, EIF1, BTG2, IER2, ME1, BRD2, RND3, ARHGEF2, RUBCNL, SMOX, CXCL2, CNOT4, ZCCHC8, IL6, HBEGF, CSGALNACT2, HMGCS1, DUSP2, S100P, SLC3A2, GATA6, TCIM,
UGCG, EIF5, TTN, YPEL5, BHLHE40, GFPT1, LGR5, MAP4K5, KLF6, PFKFB3, TUFT1, DNAJB4, TPSAB1, LARP6, CD55, IRF7, UPP1, HSPA13, RGS16, PLK2, DNAJB9, PMAIP1, IER5, OSER1, AGTR1,
TNIP1, EGR1, RELB, RIT1, MMP10, GEM, JMJD6, HERPUD1, ZNF410, ATG101, ELF1, BTG1, TPPP3, CKS2, ALG13, AKR1C1, DNAJB2, PIR, CDKN1A, RPL10, ADM, DUSP5, PELI1, IDI1, ISG20,
ZNF263, OSR2, TBX3, CTH, BIN1, SETD5, OFD1, IFI27, TTC17, DNAJB1, IER3, RSRC2, PMP22, IFRD1, SERPINB1, NR4A1, SIK1, FOSL2, FOSL1, ZRSR2, MBOAT7, ASS1, TBC1D15, SH3YL1, TOB1,
LIF, FOXO3, MAFG, NFKBIA, HEPH, FEM1C, HMOX1, HSPA5, INHBA, RRP8, XBP1, ARID4B, PLAGL1, IL33R

Down-regulated or lower (248):
ACAD8, ACP6, ADA, ADAMDEC1, ADARB1, ADH1C, ADH5, AGPAT5, AIDA, AK4, ALB, ANP32A, AP2M1, AP3S1, APBB2, APLP2, ARL6IP1, ARL6IP5, ATP2B4, ATP5F1D, ATP5MC3, ATP5ME, ATP6V0E2, ATP8A1, B4GAT1,
BAHCC1, BCL11B, BSG, CA2, CALD1, CALR, CAPZB, CAV1, CD14, CD52, CD53, CD9, CDH1, CES2, CHST15, CILP, CKB, COLEC12, CORO1A, CP, CPE, CPT1A, CPVL, CRMP1, CRYBG1,
CSTB, CTSZ, CXADR, CYFIP1, DBN1, DGAT1, DHFR, DLD, DLGAP5, DMXL2, DPYD, DPYSL3, EI24, EIF5A, ENPP1, EPB41L4B, ESRP2, ETFB, EXOC5, F2R, FABP4, FABP5, FAM120A, FAM234B, FKBP1B,
FOXN3, FTO, FUCA1, G3BP1, GAL, GALNT10, GAS2L1, GASK1B, GDE1, GIMAP4, GIMAP5, GIMAP6, GLO1, GLTP, GNAS, GNPTAB, GOLM1, GPD1L, GPRC5B, GSTM3, HADH, HEBP2, HLTF, HMG20B, HMGCS2,
HOPX, HPF1, HSD17B2, IARS2, IFRD2, IGSF3, IL27RA, INA, IQGAP2, ITGB2, ITGB7, ITIH2, KIF18B, KIF20A, KLHL23, KRT14, LANCL1, LAPTM5, LPAR6, LRBA, MAGED1, MAN1A2, MAOA, MAOB, MCM4,
MET, MGAT4B, MMP9, MN1, MPPED2, MREG, MRTFB, MTCH2, MXRA7, MYH10, NDRG3, NDUFA5, NDUFA8, NDUFAF3, NFATC3, NFIB, NMU, NNAT, NPTX2, NPY, NREP, NRN1, NSG1, NTAN1, NTS,
NUAK1, NUDT11, NUTF2, OGDHL, OLFM1, PBX3, PDE6D, PDP1, PEG3, PEX11B, PFN2, PI3, PLEK, PLIN1, PLS1, PMEL, POLE2, POLR2I, POLR2L, PPP1R1A, PPP3CA, PRAME, PRELID3B, PRKAR2B, PRKCB,
PRMT2, PRR7, PSMD2, PTGIS, RAB13, RAB4A, RAD51C, RALGDS, RARRES2, RCN2, RDX, REEP1, RETSAT, RPS4Y1, RPS6KA1, RSU1, S100A7, S100A8, S100A9, SCAMP1, SCG2, SCNN1A, SDC2, SDHD, SH3BGRL,
SH3BGRL3, SIRPA, SIRT3, SLC16A1, SLC19A1, SLC1A1, SLC25A1, SLC25A20, SLC26A2, SLC39A6, SLC4A4, SLC6A8, SMARCA1, SNX10, SORL1, SOX11, SPINK2, SPP1, SPRR1A, SPRR1B, SRSF1, SUCLG2, SYNPO, TAF9B, TBC1D16,
TBC1D9B, TFPI2, TGFB1, THAP11, THBS4, THEMIS2, TLR4, TMSB15A, TNS3, TPD52, TTC39A, TXNL4A, TYRP1, UCHL1, UGT2B17, UNG, UQCRC1, VDAC3, VKORC1, VNN1, WSB2, ZFHX4, ZNF512B
